Gene set: BRD-K29395450_PIK-93_PC3_24_h_10_um
Species: Homo sapiens
Database: Harmonizome dataset LINCS L1000 CMAP Signatures of Differentially Expressed Genes for Small Molecules
Set type: small molecule perturbation
Association: gene-small molecule associations by differential expression of gene following small molecule perturbation
Measurement: gene expression by L1000 assay

Increased expression (79):
TUSC3, TNFRSF21, CMAHP, CEACAM6, GAS6, AMIGO2, LXN, IGFBP4, CSGALNACT1, ST6GALNAC5, N4BP2L2, FOXO4, BAZ2B, S100P, POLD4, CYP4B1, CD55, AGR2, BAG1, MLPH, H2AC6, P4HTM, BCAM, CLU, DUSP22,
LAMA3, RARRES1, HPGD, IFITM1, RBKS, ATP9A, ERBB2, RABGAP1L, ASS1, CRIP1, SFTPA2, GAA, MAP3K5, 1060P11.3, SERPINF1, PDLIM5, CALM3, STX1A, ST6GALNAC2, DUSP4, KRT19, LEPR, GPD1L, SNHG32, HOXA5,
IDS, PTGS2, ALDH2, ITGAE, TPPP3, GPX3, ANKRD10, S100A4, CDKN2A, CNPY3, DHRS3, GPATCH8, NET1, SELENOP, BASP1, NR3C1, FEZ2, IFITM2, CCN2, KYNU, PRNP, TFPI, SEL1L3, PERP, ANOS1,
APOD, TSPAN13, ETV1, CAPN3

Decreased expression (65):
DDIT4, KIF23, CDC6, ALDOC, GCH1, SNAI2, HIC2, CENPI, SLC6A8, MFSD12, RRM2, TKTL1, CDK2, FGFR3, PGK1, NTRK2, CHST2, GPI, SCD, FADS2, CYCS, MCM4, MCM3, BNIP3, RGS1,
ACKR3, UBE2S, KLF4, HMG20B, INSIG1, SPP1, MEX3D, PLOD2, HMGCS1, LMNB1, MME, SDC2, SHCBP1, ACAT2, FEN1, GINS2, HK2, KPNA2, CCNB1, NSD2, DNM1L, CDC25A, CXCR4, CORO1A, RPP38,
MKI67, PBK, CSRP2, HOXB6, SLC16A3, ADM, NPY1R, S100A7, PCOLCE2, MYBL2, PRAME, MCM10, CCNF, PSMA2, AK4
